Organism: Homo sapiens
Source: Harmonizome dataset LINCS L1000 CMAP CRISPR Knockout Consensus Signatures
Set type: gene perturbation
Association: gene-gene associations by differential expression of gene A following perturbation of gene B
Measurement: gene expression by L1000 assay

Increased expression (249):
SERPINB2, CSTA, GAPDH, PRAME, MBD1, GLOD4, KYNU, S100A8, GULP1, MAGEA3, KRT6A, ALDH1A1, S100A9, SFRP1, YBX3, POLG2, ANXA1, HSPA1A, ALDH1A3, DKK1, TFPI2, ODC1, FN1, HAL, COL15A1,
SPRR1B, IL1RN, OPN3, F2RL1, CXCL13, SPRR3, COCH, NIBAN1, SERPINB7, TTN, AKR1C2, FXYD3, MYBPC1, DSP, CITED2, KRT81, MSMB, ROBO1, MLPH, MPO, VEGFC, CKM, NEAT1, PKP1, MITF,
TNNC1, OSR2, ALB, HSPH1, DHRS2, GJA1, KRT18, TRIM22, TACSTD2, S100A7, ALCAM, MYL2, MS4A1, TGM2, MEIS1, CMAHP, BMAL2, AHNAK, CLEC11A, ZNF185, CASP2, PDGFC, GUCY2C, SCEL, CIAO3,
IFIH1, TNFAIP3, TBC1D8, DES, SVIL, GREB1, DNMT3A, PARD3, PGC, PPP1R15A, TPD52L1, SHROOM2, LYST, MTUS1, PEG10, ACTA1, QPCT, PLK2, CST3, PLCB1, AKR1B10, VCAN, IGSF3, TGIF1, CD200,
FGG, ATF3, INPP4B, NT5E, MYL1, KRT13, MAGEA12, AKR1C1, NCF2, PHLDA2, DCBLD2, REV3L, HACD1, SP100, NUPR1, CST6, PSEN1, RANBP2, NAV3, TRIP12, EXOSC4, TRIM16, PFKP, SIK1, STC1,
FZD6, CLIC3, PERP, NOTCH2, UPK1B, KLK11, FGB, DCT, CAMK2N1, NUP58, ATP6V1D, EIF2S3, STAT1, GLUL, IRS1, TNNT1, ABCA1, SCPEP1, CD55, GSR, CNN1, RHCG, SRPX, SPOCK1, KLHL41,
H2BC12, TSPYL5, FGL1, IER5, TNNC2, EYA2, NMD3, RPS5, CDKN1A, JUNB, MYO1C, TMEM158, MB, HMOX1, HSPA6, EREG, TTC17, P4HA2, PRKCH, RALB, TMX4, HOMER2, RRAGD, MYO5A, MT1G,
NAGK, KRT6B, PSAP, PFN2, ARHGAP17, S100A14, RRS1, SMG7, FGA, CEL, AP1S2, PGD, CD36, PREPL, GAS7, DNAJA1, ACTN2, IKBKE, TUG1, SMS, RELB, RAB11FIP1, DUSP1, MAPK1, SAT1,
OFD1, BAG3, HIPK3, SPRR1A, CTSA, ATP5MJ, STEAP1, TGFA, GALNT12, COG7, KRT5, NELL1, GRN, LBH, MLLT11, MYO1B, ATAD2B, ATP6V0D1, PRPS2, DNAJB1, HERC6, IFI6, LRRC17, MYD88, TIPARP,
DIP2C, EHBP1, UBE2E3, KDM6A, KLF4, JARID2, GDF15, BACH2, MT2A, UBAP2, ALDH1A2, H2BC5, RGS20, NPIPB3, BIK, DUSP10, GPR137B, GADD45A, CES1, IGFBP3, CXCL5, ANXA2, FOSB, GSDME

Decreased expression (250):
CXCL14, CASP10, FRZB, CHI3L1, OLFM4, RGS5, PTK2, ANOS1, PRDX2, CDH3, RNASE1, RBM34, ASS1, ADIRF, SPOCK2, SCD, CP, FCGBP, REEP1, MCAM, TMT1A, NTRK2, SCRG1, KLF5, SCGB2A2,
CEACAM5, NDNF, RAPGEF5, SAMSN1, BGN, PUF60, PLA2G2A, TNFSF10, PGGHG, FAM107A, DACH1, PTPRN2, AMDHD2, LIMCH1, GALNT6, FTO, ARHGEF12, GPM6A, PCSK1, CACNA2D2, ADGRG2, NES, NQO2, ID4, PRUNE2,
AUTS2, NFASC, LPCAT1, DEGS1, KRT20, NAE1, TM9SF3, HOPX, C3AR1, SELENBP1, PDZK1IP1, PCK1, CEACAM1, PGAM1, FABP1, ADD3, MAP7, TUBB2B, ALOX5AP, CLDN3, MET, SPON1, TMEM176B, PTGDS, GPR171,
KCND3, ELN, CRK, SPCS3, GMFG, IL17RB, CYTIP, ACKR3, GAL, ADGRF5, SPINK4, TAGLN, SV2C, NINJ2, NFATC3, SLC39A8, CRABP2, RPA3, CCN2, CCL4, CD300A, GFAP, PPP2R2B, DHFR, TSPAN12,
PMP2, AQP1, PID1, BHLHE41, DOK5, FBXO2, PCSK1N, ENPP4, LAMP5, SPARCL1, PDZD8, PLIN2, MXRA7, ARHGDIB, APOLD1, OLFM1, LGALS4, GOLGA8H, LSM5, CLIC5, TGFBR3, PTP4A2, HSDL2, LTF, EVI2A,
MTRR, ASCL1, LRRN3, KAZN, ACAT2, HSPA13, SLAMF7, FAM30A, MBL2, LAPTM5, PLVAP, CTBP1, PIP, SOWAHC, AURKB, PRKACB, SELENOP, GPX3, RCAN2, SLCO2B1, RTN1, PTP4A3, RBBP8, ABCA2, ATP10B,
FUT8, TSPAN8, SEPTIN10, CYRIB, CFI, BIRC5, TRAF5, ACSL5, CHN2, IRX5, PRR5L, LIMA1, ESR1, SEMA4D, CH25H, CXADR, SORL1, TSPAN13, JCHAIN, CHODL, SCGB1D2, FGFR1, BBOX1, CX3CL1, FBLN5,
COMP, FOLR1, PTN, PDLIM3, SLC1A3, STAB1, EFNB2, SUB1, CRY1, ZBTB20, TRIM36, TMEM106C, TK1, GGH, LYPD1, CHD7, TXN, APLNR, RET, SEPTIN4, HADHA, ITM2C, ZNF423, ABCB1, RBM3,
STON1, SORBS3, KLF13, CBX3, FCGR2A, GPR65, ITGBL1, GAREM1, TMEM176A, DMBT1, NSMF, DGAT1, NLGN4X, ANGPTL2, PDZK1, RUNX3, AOC1, GAP43, IL18RAP, SEL1L3, PLAT, ACAA2, CDH11, CDC14B, GSDMD,
PDE4A, IL13RA2, SGCG, RGS1, MFAP2, HIP1, ST6GALNAC5, TIMP3, JAM3, LPAR1, MMP3, SERPINI1, COL3A1, NSG1, ASF1B, SKP2, ADD1, COX7A2, CFH, CCRL2, SLCO4A1, NKX2-2, CRABP1, NUCKS1, CIT

Gene set: TPM4
tropomyosin 4. This gene encodes a member of the tropomyosin family of actin-binding proteins involved in the contractile system of striated and smooth muscles and the cytoskeleton of non-muscle cells. Tropomyosins are dimers of coiled-coil proteins that polymerize end-to-end along the major groove in most actin filaments. They provide stability to the filaments and regulate access of other actin-binding proteins. In muscle cells, they regulate muscle contraction by controlling the binding of myosin heads to the actin filament. Multiple transcript variants encoding different isoforms have been found for this gene. [provided by RefSeq, Nov 2009] (NCBI Entrez Gene Database, 7171)
Link: https://ncbi.nlm.nih.gov/gene/7171
